# Erythroid-Specific Atp2B4 Hydration Malaria GSE90878 1

Organism: Homo sapiens
Source: Enrichr library RNAseq Automatic GEO Signatures Human
Set type: genes differentially expressed between conditions of a GEO RNA-seq study

Up-regulated or higher (250):
E2F3, INPP4B, TUBB1, LRRC8D, MAPKAPK3, SPAG4, STAR, MAGI3, ZFTA, APPL1, CRIM1, SLC8A3, PREX1, PLTP, PTGER3, TMEM132C, DPY19L2P1, ADGRG6, GPNMB, DOCK1, ISYNA1, NXF3, ICAM4, FNTB, ZBTB34,
ALAS1, INKA1, DOCK8, LPCAT2, GPAT3, PLIN3, CMTM3, MGAT5, TBC1D12, ROBO2, CYTH4, ASIC4, OXA1L, SLC45A3, TNIK, OBSL1, CARD9, PKHD1L1, PDE3B, CAV1, KRT19, CD84, ESRRG, VASP, PDE3A,
PFKFB4, HOMER1, NSMAF, VASH1, SYCP2L, LPAR5, PRXL2A, STX3, CUL7, AREG, DPF3, ACTG1, RGS19, PHTF2, DBI, EXTL3, PRRG1, GATA5, DOCK2, MECOM, CYTIP, SERPINB6, TAMALIN, EGLN1, FOXD1,
ANTXR2, PLD1, GABRE, AKAP4, RASSF5, ENC1, ALS2, TMEM135, SH3TC1, NECAB3, SOX4, TNFRSF19, LAPTM4B, QPRT, PROKR1, PTPN13, RHEX, IL1RAP, FBN1, MGST1, SPRED1, HPGDS, TEX15, ACVR1B, IL33R,
DENND5A, F2RL3, DNMT3A, PPFIBP1, C3AR1, HEPH, APOC1, EIF5AP2, PTPN6, TGFBR1, RHOBTB1, BHLHE40, MAPRE3, MAVS, ELOVL2, PRTG, STON2, FHL3, SYTL2, ARHGAP32, NMT2, TIMP3, IL40, SAMSN1, CTTNBP2NL,
SEPTIN9, GPR65, CRYBG3, PNKD, HIF3A, DZIP1, TM6SF1, MAGI1, SNTA1, PIK3C2B, CORO1C, NKX1-2, CAMK1, APOE, PTGS1, PAPSS2, FLNB, TET1, CSPP1, PPP1R3C, FST, ENO1, ROR2, PLAG1, GDF11,
GNG11, DLC1, PNMT, TBC1D4, HBZ, PTGDR2, SLC16A1, LCP1, NETO2, GPR174, CRYM, SPRY2, SCD, PPIC, LIN28B, LRP4, VAV1, PTGFRN, BAIAP2, PIMREG, STARD13, RELN, CTTNBP2, CTSS, ST3GAL5,
PTP4A3, CD33, PRDM11, LDLRAD3, ZNF704, PLEKHF1, STK26, PDLIM5, NAB2, ETV1, CKB, IGF2BP3, VAPA, FBXO41, BMF, CCDC141, ADAMTS6, COL4A5, SIGLEC6, KCNE3, KIFC3, CILK1, JUP, PTPRR, LRRC8B,
TRIM67, XIRP1, NRCAM, ARID3A, NEFH, GSTP1, FAR2, SIPA1L1, CYRIA, PLEKHA4, PRKCA, LMCD1, MEIS2, PLD3, CACHD1, PITPNC1, CDK15, CAP1, FAM171A1, UBE2E2, CTDSP1, POR, RAPGEF5, PTPRB, HBE1,
ACSF2, MAP3K1, CAV2, IGF2BP1, ADAMTS19, CCNJL, FAIM2, IL18R1, HIC2, WNT5B, ROBO1, FER1L4, FBLN2, MRC2, RP11-501C14.7, STK10, KSR1, H3C6, ADD3, MAX, TNNI3, EGLN3, GNAI1, TSPAN32, HS6ST1

Down-regulated or lower (250):
VAV2, DYRK3, CARM1, SPTA1, TSPO2, TMCC2, ICA1, SYNE3, CABLES1, PIP4K2A, AC073850.6, ZNF808, FGFRL1, CA2, HSD11B2, ATP7B, TULP3, SLC6A8, RELL1, KIF21A, KIAA0930, HBD, PLXNB2, CCDC69, CBLL1,
PAQR9, BBOF1, PPP2R1B, NEURL1B, SLC12A4, SLC46A3, HOOK1, APOL3, NECAP2, HYI, SLC50A1, PC, GLRX5, GXYLT1, EPDR1, DHX58, SOX6, GFOD2, ISCA1, DDI2, CHST2, STRIP2, STK25, MOB3C, HLA-F,
LYSMD2, RGS16, HERC6, RXRA, SERINC2, CH17-472G23.4, SLC18B1, EPN2, TUBB2B, LCA5, LNX2, STXBP1, TMOD2, MFSD6, SENP7, EVA1C, PRPS2, IL17RC, IFI44, PRRG4, ZNF528, MYO9A, TSPO, STOM, CCS,
MICE, SLC22A16, PON2, REC8, KANK1, SLC22A4, NEDD4L, CD274, GUCD1, FAS, GCLM, TNS1, CARNS1, HERC5, KLHDC8A, SLC22A5, LPIN2, JAZF1, ITGB1, ATL3, CDK14, MGLL, SEC62, PPP2R5B, SLFN13,
CACNA2D4, RAB6B, BMERB1, FZD6, SAMD12, PURA, HOMER2, NBL1, TUBG2, NIN, BMPR2, LDLRAD4, SLC45A4, DRAM1, MARCHF8, SELENOP, C2CD2, SLC26A2, TPM1, CA1, LEPR, DCTN4, NDFIP1, MBNL3, ZNF844,
GPR161, CCDC152, PARP10, TACC1, PIK3AP1, RP11-372E1.7, SLC14A1, CLCN2, SERINC5, TMEM50B, SLC25A27, FCGR2A, SNTB1, DCK, CAPS2, DDX12P, ZSCAN18, AKAP7, GIPC2, OSBPL2, GCNT2, STK32B, ZNF441, ZBTB44, TEAD4,
SIK2, IMPA2, MMD, PDZD8, RIMKLB, ZFYVE21, REXO2, CHSY3, CDH1, PKIG, NFIX, NYNRIN, E2F8, KAT2B, AP2B1, TAB3, NECAB1, IL18, SEC22B, PDZK1IP1, DDB2, N4BP2L1, CDH6, AKR1C3, MOSPD1,
MAST4, PFKM, AK7, POMGNT2, CDKN2C, BCL11A, PRR34, HAGH, PPM1K, PLOD3, MTUS2, AASS, ZNF841, TAFA2, CAPRIN2, DNAJA4, ABHD5, ISG20, NCS1, SVIP, MTURN, MAP3K5, PDCL, DCAF6, RANBP10,
ACSL1, CPLANE1, ANO10, PLEK2, RALGPS2, NECTIN1, HEBP1, PLSCR4, CAPN5, VANGL1, TTC7A, PRX, THEMIS2, PKD1L3, LINC03040, PGAP4, SLC25A42, PHLPP2, OSM, HBB, ATP7A, CD40, CGGBP1, CD36, NFIA,
TRIM10, THRB, HMGB3P27, PITX1, FMNL3, ABHD17C, PPM1L, AMMECR1, ANPEP, RGS3, GFOD1, ST6GALNAC4, TNXB, CTAGE3P, TTL, STYK1, NRIP3, FCHO2, TUBB2A, MED12L, SMOX, CLIC2, ARHGEF37, MBP, CCP110

Study: GSE90878
